Organism: Homo sapiens
Source: Enrichr library LINCS L1000 Chem Pert
Set type: genes differentially expressed after treatment with a drug or compound
Resource: https://clue.io/

Up-regulated or higher (109):
ABCC3, AGR2, ALDH3B1, AMDHD2, AMIGO2, ANXA3, ARHGEF18, ATF4, ATP9A, BHLHE41, BICC1, CAMK2N1, CCNG2, CCPG1, CD9, CDC50B, CDH11, CDKN2A, CHGB, COL9A2, CTSK, DAB2, DDIT3, DIPK1A, DNAJC6,
DOCK9, EFNB2, EGFR, EMP1, EPCAM, EPS8L2, FAM50A, FBLN1, FEZ2, FLNB, FOXO4, GADD45B, GAS6, GPRC5A, GREM1, GRN, HBP1, HLA-E, IDS, IER5, IGFBP4, IRS1, ITGA3, ITGBL1, KCNN4,
KLHL24, KRT19, KRT7, KRT8, LAMA3, LAMB3, LAMC2, LBH, LDOC1, LIMCH1, LXN, LY75, MAFF, MAPKAPK5, ME3, MET, MFAP5, MGLL, MLPH, MMP7, MOK, MTA1, NPC1, NPIPA1, OPTN,
P4HTM, PDLIM5, PLCB4, POSTN, PRSS23, QPCT, RB1CC1, RHOBTB3, RHOF, RRAGC, RSRP1, S100P, SATB2, SEMA3B, SGCE, SLC1A1, SLC35F2, SNHG32, SPATA20, SPINT1, SPINT2, SQSTM1, SRPX, ST6GALNAC5, STX1A,
SYNJ2, TFF1, TGM2, TIMP3, TM4SF1, TPP1, VAT1, YPEL5, ZSCAN18

Down-regulated or lower (111):
- RRM2 (ribonucleotide reductase regulatory subunit M2)
- S100A9 (S100 calcium binding protein A9)
- CDK1 (cyclin dependent kinase 1)
- BNIP3 (BCL2 interacting protein 3)
- SHC1 (SHC adaptor protein 1)
- IGFBP5 (insulin like growth factor binding protein 5)
- CA2 (carbonic anhydrase 2)
- LRRC17 (leucine rich repeat containing 17)
- UBE2C (ubiquitin conjugating enzyme E2 C)
- PRIM1 (DNA primase subunit 1)
- SLC16A1 (solute carrier family 16 member 1)
- CCND2 (cyclin D2)
- FAH (fumarylacetoacetate hydrolase)
- CDC42 (cell division cycle 42)
- SNX10 (sorting nexin 10)
- MCM5 (minichromosome maintenance complex component 5)
- MAPKAPK3 (MAPK activated protein kinase 3)
- NID1 (nidogen 1)
- DTL (denticleless E3 ubiquitin protein ligase adapter)
- VSNL1 (visinin like 1)
- GLUL (glutamate-ammonia ligase)
- SPC25 (SPC25 component of NDC80 kinetochore complex)
- NEFH (neurofilament heavy chain)
- RPA3 (replication protein A3)
- TMSB15A (thymosin beta 15A)
- MCM2 (minichromosome maintenance complex component 2)
- ODC1 (ornithine decarboxylase 1)
- MCM6 (minichromosome maintenance complex component 6)
- ASF1B (anti-silencing function 1B histone chaperone)
- LSM6 (LSM6 homolog, U6 small nuclear RNA and mRNA degradation associated)
- NRGN (neurogranin)
- STMN1 (stathmin 1)
- DUT (deoxyuridine triphosphatase)
- CNN3 (calponin 3)
- GREB1 (growth regulating estrogen receptor binding 1)
- SDC2 (syndecan 2)
- RANBP1 (RAN binding protein 1)
- FGFR3 (fibroblast growth factor receptor 3)
- TFDP1 (transcription factor Dp-1)
- SLC16A3 (solute carrier family 16 member 3)
- HELLS (helicase, lymphoid specific)
- CLU (clusterin)
- CDC7 (cell division cycle 7)
- FEN1 (flap structure-specific endonuclease 1)
- PAICS (phosphoribosylaminoimidazole carboxylase and phosphoribosylaminoimidazolesuccinocarboxamide synthase)
- PCLAF (PCNA clamp associated factor)
- LMNB1 (lamin B1)
- MCM3 (minichromosome maintenance complex component 3)
- PPP1R1A (protein phosphatase 1 regulatory inhibitor subunit 1A)
- MCAM (melanoma cell adhesion molecule)
- SPARC (secreted protein acidic and cysteine rich)
- AZGP1 (alpha-2-glycoprotein 1, zinc-binding)
- CBR1 (carbonyl reductase 1)
- BAG3 (BAG cochaperone 3)
- MYBL2 (MYB proto-oncogene like 2)
- BCHE (butyrylcholinesterase)
- NDUFAB1 (NADH:ubiquinone oxidoreductase subunit AB1)
- PKIA (cAMP-dependent protein kinase inhibitor alpha)
- MCM4 (minichromosome maintenance complex component 4)
- KIF14 (kinesin family member 14)
- BID (BH3 interacting domain death agonist)
- CDC25A (cell division cycle 25A)
- RAD51C (RAD51 paralog C)
- GINS2 (GINS complex subunit 2)
- VDAC1 (voltage dependent anion channel 1)
- CCNA2 (cyclin A2)
- ATAD2 (ATPase family AAA domain containing 2)
- STAR (steroidogenic acute regulatory protein)
- KIF20A (kinesin family member 20A)
- POLE2 (DNA polymerase epsilon 2, accessory subunit)
- COL1A2 (collagen type I alpha 2 chain)
- CCNE2 (cyclin E2)
- PBK (PDZ binding kinase)
- CDC6 (cell division cycle 6)
- RGS2 (regulator of G protein signaling 2)
- FUS (FUS DNA/RNA binding protein)
- TMPO (thymopoietin)
- PCNA (proliferating cell nuclear antigen)
- NEFL (neurofilament light chain)
- HPRT1 (hypoxanthine phosphoribosyltransferase 1)
- GPI (glucose-6-phosphate isomerase)
- GAD1 (glutamate decarboxylase 1)
- ENO1 (enolase 1)
- SFN (stratifin)
- CSTA (cystatin A)
- FANCI (FA complementation group I)
- MCM10 (minichromosome maintenance 10 replication initiation factor)
- AKAP12 (A-kinase anchoring protein 12)
- SKP2 (S-phase kinase associated protein 2)
- MAD2L1 (mitotic arrest deficient 2 like 1)
- FGF13 (fibroblast growth factor 13)
- SUV39H1 (SUV39H1 histone lysine methyltransferase)
- FCER1A (Fc epsilon receptor Ia)
- EIF5A (eukaryotic translation initiation factor 5A)
- SMC4 (structural maintenance of chromosomes 4)
- ABLIM1 (actin binding LIM protein 1)
- CHSY1 (chondroitin sulfate synthase 1)
- PPIF (peptidylprolyl isomerase F)
- GINS1 (GINS complex subunit 1)
- RFC3 (replication factor C subunit 3)
- TK1 (thymidine kinase 1)
- PGAM1 (phosphoglycerate mutase 1)
- AQP9 (aquaporin 9)
- U2AF1 (U2 small nuclear RNA auxiliary factor 1)
- MYCBP (MYC binding protein)
- TYMS (thymidylate synthetase)
- ADI1 (acireductone dioxygenase 1)
- C4BPA (complement component 4 binding protein alpha)
- SHMT1 (serine hydroxymethyltransferase 1)
- IFITM3 (interferon induced transmembrane protein 3)
- BEX3 (brain expressed X-linked 3)

Gene set: LJP007 PC3 24H-NVP-BGT226-1.11
